Organism: Homo sapiens
Source: Harmonizome dataset Carcinogenome Chemical Perturbation Carcinogenicity Signatures
Set type: small molecule perturbation
Association: gene-small molecule perturbation associations by differential expression of gene following small molecule perturbation
Measurement: gene expression by L1000 assay

Increased expression (17):
SSBP2 PEX11A GRB10 MMP1 TCFL5 CIAO3 MCUR1 DHDDS RFX5 DDX10 LEP CENPE CCNA1 PLSCR3 SRC SNCA P4HTM

Decreased expression (12):
- ITFG1 (integrin alpha FG-GAP repeat containing 1)
- NSDHL (NAD(P) dependent 3-beta-hydroxysteroid dehydrogenase NSDHL)
- CHIC2 (cysteine rich hydrophobic domain 2)
- AKTIP (AKT interacting protein)
- LDHD (lactate dehydrogenase D)
- DNAJA2 (DnaJ heat shock protein family (Hsp40) member A2)
- CCNB1 (cyclin B1)
- SCYL3 (SCY1 like pseudokinase 3)
- GDF15 (growth differentiation factor 15)
- HTRA1 (HtrA serine peptidase 1)
- HMG20B (high mobility group 20B)
- TMEM187 (transmembrane protein 187)

Set: CRCGN015_MCF10A.WT.HP_24H:M06
dimethyl hydrogen phosphite 11.14 um perturbation at 24 h in MCF10A.WT.HP (Carcinogenome)
